# CPC008 A375 6H-BRD-K33720394-10.0

Organism: Homo sapiens
Source: Enrichr library LINCS L1000 Chem Pert
Set type: genes differentially expressed after treatment with a drug or compound
Resource: https://clue.io/

Up-regulated or higher (104):
ADAR AGRN AHCYL2 ALAS1 ALDH7A1 ALDH9A1 ALDOA ANGEL2 ANKRA2 APOE AQP1 ARL4C ATP6V0A1 ATP6V0E1 ATXN2L BNC2 BNIP3 BTF3P11 CALCRL CAPN9 CCDC144A CCDC86 CCNA1 CCNA2 CD33
CD40 CD8B CDC20 CDKN2A CDS2 CHMP4A CIB2 CLDN18 CLEC1B CMPK1 COL18A1 COPS8 CPNE3 CREB1 CREM CRISP1 CTNNA1 CYP2A7 DDX52 DHRS12 DKK3 DLEC1 DMTN DNAH3 DRD1
DUSP22 EDNRA ELK1 EPHA3 FAM53B FAS FBXO24 FGF8 FZD1 FZD9 GABBR1 GALC GBE1 GNAI2 GNAI3 GNAQ GNAS GPRASP3 H2AX HSPH1 IFT122 IFT74 IGHM ITGB3 ITGB4
KAZN LHX1 LRPAP1 MELK MLLT11 NOLC1 NPY NR2F6 PGM1 PKP3 PLS1 PMPCA PNLIPRP2 PTPRC RARB RETREG2 RNH1 SKIC2 SLC25A4 ST3GAL6 TAF1D TAF7L TGFB2 TRIM2 USP22
ZNF586 ZNF593 ZNF821 ZNF862

Down-regulated or lower (59):
ABCD3, ADGRE3, ADSL, AGER, ARHGAP25, ARID5B, ASGR1, ATG9A, C5, CALML5, CAPZA2, CBS, CCHCR1, CDC14A, CEP104, CISD1, CLEC7A, COL4A6, CREB3L1, DDX3X, DMAC2L, DNAI2, DYNC1I1, DYNLT3, EIF5A,
EXOSC4, FASLG, FBN1, FHL2, GABRR2, GDI2, GRAMD1B, GRAMD4, H2AC8, HBB, HILPDA, HINFP, HLA-DMA, HOXA10, HR44, HRH3, HTR3A, JMJD6, KCNA6, LINC01565, MBNL1, NIPSNAP2, NUP42, PCM1, PTPN1,
RBKS, RFX5, RUVBL1, SMYD3, TUBB6, UBE2L6, URI1, WASHC3, ZNF395
